Set: EMX2OS-ASO_G0229847_AD_04-DEGs
Species: Homo sapiens
Database: Enrichr library FANTOM6 lncRNA KD DEGs
Set type: genes differentially expressed after knockdown, knockout, mutation or overexpression of the named gene
Resource: https://fantom.gsc.riken.jp/6/

Up-regulated or higher (846):
SLC22A5, LMBR1L, FBLN1, NOS1AP, PLEKHG5, BTN3A1, RPS19, VPS28, PRRT1, COSMOC, PDE7B, HACD4, CALHM6, PLTP, CCNG1, PPP1R3B, GPR155, PKD1L2, BORCS5, SCIN, LY6S-AS1, TNFRSF10B, OSCP1, GLIPR2, LINC01023,
SDC1, ZMAT3, TMEM140, RPS27L, HTRA1, SEZ6L2, TMEM119, ISG20, CFAP300, LIPA, SLC38A5, RIPK3, GAL3ST4, ELOVL4, LINC02985, PSCA, SPACA9, NR0B1, ANKEF1, CAMK2N1, PCDHGA6, COL3A1, BCL6, LINC01291, CAPG,
RDH5, CDK20, KITLG, NIPAL3, DNAH11, LBX2, NOL3, NICN1, RNF19B, CATSPERT, HOXB13, ANXA1, NDN, SESN1, MIR4999, SULF2, TMEM67, PAPSS2, FAM187A, THBS2, ABCA7, TMEM179B, PEX39, B4GAT1, ACSF2,
GSTA4, ADAMTS5, ARMCX2, HTR2B, ATG4A, LINC01085, GALM, PRXL2A, CRIP1, ASTN2, ADPRH, TOMM40L, RASSF4, CLEC3B, PLAAT3, TMBIM1, FGF7, DLX2, CHRNB1, TPT1, PFKM, DDHD2, PLXNB3, MCC, LRRN3,
PTGS1, TRPC4, IL12A, TAGLN2, STXBP5-AS1, IFT70A, PLAC9P1, RRM2B, ZNF737, PCDHGB3, BLOC1S2, SLC40A1, IFITM10, BAIAP2L1, PSG1, PIDD1, ICAM5, PSMB8, PRPSAP2, RPS18P12, AP1S1, MCOLN2, SLC33A2, MGST2, WHRN,
GLDN, MMP3, AGPAT4, LRRN4CL, MRS2, VSIR, LYPLAL1, KLF2, PNMA8A, PRCP, SMIM30, CDKL2, AKR1C1, ERV3-1, BTG2, FBN2, CRYAB, TMEM63B, LINC02482, LRRC46, CDK15, ETV7, TRIM22, HSPB3, DNALI1,
PAQR5-DT, CLMP, IRAK4, FRAS1, FRRS1, FAM229B, MAP1A, CUX1, PIP4K2C, PAPLN, KCNJ2, GPNMB, TMT1A, PTGIR, ETFRF1, MANBA, ACKR4, LNCOG, STMN3, HCP5, THAP8, CTBS, RND3, IGDCC4, CIPC,
PAPPA, SQOR, A4GALT, SPP1, SPON2, OLFML3, PLXNB2, RPP25L, LACTB2, ZSCAN18, PHLDA3, ABCB6, FAM167B, CLDN7, TNIK, CRTAP, SQSTM1, ECM1, ACO2, ADAM33, HIF3A, TRIAP1, PLA2G4C, ZNF540, TCEA3,
CMKLR2, TSNAXIP1, AMOT, IFT52, SUGCT, SCAMP1, SRGAP3, SEMA4G, LOX, CAPN1, AGAP11, LAMTOR4, RGS11, RCAN2, CAND2, BTN3A2, SPTBN4, NOTCH3, ZNF106, GLRX, CCDC90B, TP53TG1, NR1D1, IFFO1, PFKFB2,
PBXIP1, LTAP1, S100A6, CTNS, NR1H3, EHHADH, MDM2, FILIP1, FGD4, GSTM3, STAT6, LNROP, ETFDH, HOTAIR, RBKS, SLC16A14, LPXN, ROBO3, ABCA1, TSPAN11, LINC00847, VAMP4, GALT, CFAP263, ALDH1A1,
BOLA3-DT, FAM180A, C12orf75-AS1, NMNAT1, TYMSOS, SECTM1, IFI27L2, DECR1, UBXN8, WARS2-AS1, TAF7L, CIART, CFAP68, GDF15, ULBP2, CIDECP1, LOXL3, PDLIM2, SEMA3B, MTHFR, SIDT2, PSEN2, PRKG2, AKR1C2, MAPK6,
AQP11, SSR4, SEMA3E, BDH2, EXPH5, RPL23P2, CD44, RCBTB1, THEMIS2, ZP3, LOC100505715, NKAPL, PCDHGA12, COL4A5, LIPJ, USP53, DDB2, TATDN3, SLC38A7, DPM3, ID3, SLC9A1, GRAMD1B, SSC5D, RIDA,
PLCD4, AP5Z1, RNASEL, RASA4B, ZNF32, TCEAL7, FAXDC2, PPP3CA-DT, CERS4, ANKRA2, LYRM9, BTBD10, GSN, KRT19, ADGRD1, PLPP3, MLLT11, ADGRG1, PEPD, PRRT3-AS1, ACVRL1, KTN1-AS1, ANK1, TOB1, PIGB,
NABP1, PLCD3, ABCA9, IFT38, LNCTAM34A, SLC12A8, PNPO, MTMR11, GHDC, HSD3B7, LMBRD2, C2, MIR3189, LOC100130111, DTNA, RIOK3, PPP1R3G, GM2A, GASK1B-AS1, ZNF56P, SYNPO2, BTN2A2, DNAI3, PTGES, APOBEC3D,
HK2, NEFH, RASL11A, WFDC21P, SMPDL3A, COL14A1, RAB33A, USP54, SERTAD2, ACOX2, CFAP53, PPP1R15A, SALL2, TCN2, MOB1B, TPP1, CDIP1, SLC2A12, ATAD1, SFT2D3, NLRP1, SLC41A3, CDC42EP5, SATB1, CRYL1,
GBP2, APOBEC3C, TOM1, LINC00968, ZBED5-AS1, TMEM192, ABLIM3, POLH, LMBRD1, MOSPD2, RAB3A, DZIP3, GDPD1, CD109, AKR1C3, ABCC9, ZNF608, PTX3, STOM, PRECSIT, SH3BGR, VCAN, SIRT2, PYROXD2, CRYZL2P,
LAMB3, FBXO32, ANKRD29, PGF, TLR1, SLC13A3, ST6GALNAC4, NOPCHAP1, RALA, APH1B, FBXO44, APRT, CHCHD10, LINC01503, SLC30A1, B9D1, GDNF, PCDH9, HVCN1, ZNF226, DMGDH, ECHDC3, KIAA1217, GALNT5, SMIM14,
INA, GASK1B, PPARGC1A, GPR157, HADHB, LASTR, RHOB, SBSN, ACOX1, TP53I3, PSTPIP2, DGKA, EPHB3, KCNJ8, GAPLINC, JRK, HDAC9, RAB27B, GSTK1, FDXR, HMOX1, BTBD19, SIRT5, GDF5, LBX2-AS1,
IQCK, CYYR1-AS1, TAMALIN, ZNF404, LAPTM5, SNAI1, PPP1R14B-AS1, FLRT2-AS1, LDOC1, CASP1, CFAP45, RTL5, FAM131C, CTC1, TIGAR, ZNF79, CABCOCO1, PTCHD4, RHOJ, URB1-DT, RASSF2, EFNB1, ZNF214, PDE4B, ALDH2,
ATOX1, ADGRE5, DISP2, ADIRF, PERP, PARP3, PTGER1, SAT1, AEN, APOBEC3G, DUBR, CAMK2D, NUDT17, NDRG4, IFRD1, CA5B, DYNLT3, MIR193BHG, TMEM68, TXLNB, GOLGA4-AS1, MYO18A, PNPLA4, IKZF2, CTSK,
SERHL2, SLC67A1, MED12, STC2, ZNF37A, BSCL2, VAT1, TFPI, SELENOP, CTSH, CHST15, TRAF3IP2, PMP22, CYFIP2, LACC1, EPHA4, LRRC17, GALNT15, CFAP251, XPC, CD109-AS1, TMEM161A, ABCD1, IL1RN, NYNRIN,
ARV1, C20orf96, GCC2-AS1, USE1, DSEL, SLC25A20, GNG4, CTSD, MEDAG, MBTPS2, MGARP, RPS4Y1, WBP2, POSTN, ABHD4, ZNF702P, DKK1, MAFB, EPS8L2, SPATA18, F10, PTGDS, SMIM43, RNF122, RNF32,
TMEM217, COMTD1, CROT, NCSTN, STEAP1, STPG1, POLR3G, NBDY, EVI2A, STEAP3, CPA4, F2RL2, SCAMP5, HLA-E, IFI30, CBLN3, FBXW7, SERTAD1, CRABP2, BCL2L1, DNAJB4, SYT11, CPEB1, ZNF385A, POR,
LRRC15, DYNC2LI1, MARCHF6, DNAJC27-AS1, LSP1P4, SLC66A1LP, KIAA1755, ZNF561-AS1, APOD, UBXN6, P4HA2, TLR3, RPSA, CAVIN2, TLR6, MIR5588, LRIG3, EPAS1, TMEM150A, SLC7A8, FAS, PENK, TNS2, HR, TNFRSF10D,
BEX3, ZDHHC12-DT, CLCN4, FAM20A, FAP, TP53INP2, VWCE, NADSYN1, ERV3-1-ZNF117, SLC2A11, BDKRB1, PIK3IP1, UTS2B, PGPEP1, ARMH1, EYA1, DGUOK-AS1, CALCRL, MR1, ARSL, APOE, PGRMC1, PHPT1, ZNF219, APCDD1L-DT,
PTPRD-AS1, MAP4K3-DT, FBXO22, DBP, FSBP, SAT2, FAM162A, DUSP10, ITGA2, ARHGEF3, IFNGR1, BEX4, RHOD, ATP2B4, RPS11, DHRS7, DUSP3, MORN4, ARID5B, HSPA4L, PCDH10, MMP1, RNF212, SP2-AS1, LINC01615,
HSPB7, FKBP1C, CPNE7, S1PR1, GYG1, PSG4, LGMN, MAOA, LRRC32, ZNF501, HS1BP3, ID2, GSTM1, ACOT13, CD302, PRRT3, ANXA4, PACC1, PLPP2, LTBP1, LPIN3, GYG2, SENCR, C6orf52, BPHL,
DCN, VIT, SNCA, CMBL, ATP6V0A1, KYAT1, AOX1, BDKRB2, RPS28, SERPINB7, P2RX7, MAB21L1, NDUFA3, ADAMTS7, AHNAK2, PSG5, FTL, CCDC159, RETSAT, FIBIN, PROCR, CD68, JAG1, NR4A3, NCEH1,
CRISPLD2, ABCA6, CAB39L, ZNF563, TNFRSF10C, XG, POU2F2, C1orf54, TMEM205, KLLN, EEF1A2, GBA1, RENBP, CHMP2A, SCARB1, BGN, PRKAB1, GREM1, PAX3, CLN3, SLC4A11, MRGPRF, ADGRE2, DUSP15, CEP250,
EDNRA, NIM1K, SLC16A4, CLCN3, DES, CYSTM1, BLVRB, LINC03011, ACP5, PAMR1, GPX1, ENO2, SDSL, ZSCAN30, KCNS2, MAP7, EDA2R, ZNF33B, CES2, ANKRD13C-DT, RPL23AP57, ASIP, CCN3, SMIM3, AGTRAP,
FBXL2, FLRT3, HSD17B12, LOC105378663, CYB5R1, ACER2, OSBPL7, SLC16A7, TMPPE, KCTD12, GGT1, LOC102723834, TNFRSF14, SIGLEC15, CKB, TZMP1, IL7, YPEL5, IP6K3, PSG8, NBR1, TM7SF2, SLC6A15, CXCL12, TENT5A,
NEFM, WDFY3-AS2, TP53INP1, TMEM35A, TMEM41A, CAMK1G, HGF, BHMT2, FBXO6, ATP6AP1-DT, TSPAN10, ADM, TGFBR3, ASB5, RPL23AP82, SCPEP1, SLC9A9, HIBCH, ENPP2, KCNS1, TCP11L2, GTF2H5, CEP290, HSPB8, TAGAP-AS1,
MPI, DKK2, CRELD1, PLIN2, S100A4, VXN, CD38, ADCY4, NCR3LG1, SUSD6, CDKN1A, NDUFS4, CLIP3, VAMP5, SEMA6C, FN3K, HECW2, TTC38, LYNX1, RSPH9, MAMDC2, NTPCR, NME3, LINC02802, BKGD,
ID1, ANGPTL2, MINDY1, GSTM2, SELENBP1, PSG2, QPRT, SYTL2, OSR1, SNX32, GJA1, DHFR2, BAK1, DHRS1, TMEM26, ALKBH7, ALDOC, COX7A1, ORAI3, SOD3, EPM2A-DT

Down-regulated or lower (1585):
A2M, AACS, ABCA5, ABCB10, ABHD11, ACACB, ACD, ACER3, ACTN4, ACTR1B, ACTR3B, ADAM23, ADAMTS4, ADGRA3, ADO, ADPGK, ADPRS, ADRA1D, AFAP1, AFAP1L2, AFG3L1P, AFG3L2, AGFG2, AGO2, AGPS,
AHCYL1, AIDA, AIFM2, AKAP17A, AKR1E2, AKT2, ALDH3B1, ALG10, AMIGO3, AMMECR1, ANAPC2, ANKLE2, ANKRD1, ANKRD26, ANKRD36C, ANKRD40, ANLN, ANOS1, AP5B1, APPL1, AR, ARB2A, ARF3, ARF6, ARHGAP10,
ARHGAP11A, ARHGAP17, ARHGAP19, ARHGAP19-SLIT1, ARHGAP35, ARHGEF10, ARHGEF12, ARHGEF26, ARHGEF39, ARID1B, ARL10, ARL6IP6, ARMC5, ARMH3, ARNT2, ARPC2, ARPC5L, ARRB1, ARRB2, ASAP2, ASB1, ASB6, ASF1B, ASH2L, ASPM,
ASRGL1, ASXL2, ATAD2, ATAD3A, ATAD3B, ATAD5, ATG5, ATL1, ATL2, ATP2A1-AS1, ATP6V0A2, ATP9B, ATRAID, ATRIP-TREX1, ATRN, ATXN1L, ATXN7, AUNIP, AURKA, AURKB, AUTS2, AZIN2, B3GNT2, BAP1, BARD1,
BBS5, BCAR1, BCAS3, BCKDHB, BCL2L12, BCL7B, BCOR, BDH1, BFAR, BID, BIRC5, BIRC6, BLM, BLOC1S4, BMAL1, BMPR1A, BMPR2, BORA, BRAP, BRCA1, BRCA2, BRD3, BRI3BP, BRIP1, BRME1,
BTBD3, BTBD9, BUB1, BUB1B, C10orf88, C10orf88B, C18orf54, C19orf47, C19orf48P, C1GALT1, C1orf159, C1orf174, C1orf35, C1QTNF2, C21orf58, C2CD2, C2CD3, C2orf68, C3orf70, C4orf46, C5orf34, C9orf40, CAB39, CABLES2, CACUL1,
CAHM, CAMK1D, CAMKMT, CAMTA1, CANT1, CAPRIN2, CARD10, CARMIL1, CASKIN2, CASP2, CATSPER2P1, CBFA2T2, CBFB, CBX1, CBX2, CBX5, CCBE1, CCDC137, CCDC138, CCDC15, CCDC18, CCDC77, CCDC91, CCDC93, CCL2,
CCN1, CCNA2, CCNB1, CCND3, CCNE1, CCNE2, CCNF, CCNT1, CCNY, CCSAP, CCSER2, CD47, CDAN1, CDC20, CDC25A, CDC25C, CDC34, CDC42SE2, CDC45, CDC6, CDC7, CDC73, CDCA2, CDCA4, CDCA5,
CDCA7, CDCA8, CDCP1, CDH13, CDH4, CDK1, CDK19, CDK2, CDK5R1, CDK5RAP2, CDK9, CDKN2C, CDKN2D, CDKN3, CDR2, CDT1, CEBPG, CENPE, CENPF, CENPI, CENPK, CENPL, CENPM, CENPN, CENPO,
CENPQ, CENPT, CENPU, CENPV, CEP120, CEP128, CEP131, CEP152, CEP295, CEP350, CEP55, CEP57L1, CEP72, CEP78, CEP85, CERS6, CFAP184, CGAS, CGGBP1, CHAF1A, CHAF1B, CHD1, CHIC2, CHKA, CHKB-DT,
CHM, CHRAC1, CHRNA5, CHST12, CHSY1, CHTF18, CHTF8, CHUK, CIP2A, CKAP2, CKAP2L, CKS1B, CKS2, CLINT1, CLIP2, CLK2, CLN6, CLSPN, CMAS, CNEP1R1, CNOT11, CNOT6, COG6, COL4A1, COL4A2,
COPS4, COTL1, CPAP, CPD, CPED1, CPSF4, CPSF6, CRACD, CRAMP1, CRELD2, CRIM1, CRLF3, CRTC2, CSMD2, CSRNP1, CTNNA1, CTNNAL1, CUL2, CWF19L1, CXCL1, CXCL8, CYC1, CYTH1, DAGLA, DAZAP1,
DBF4, DCAF15, DCAF5, DCBLD1, DCK, DCLRE1B, DDHD1, DDIAS, DDIT4L, DDX11, DDX11-AS1, DDX20, DDX42, DEK, DENND3, DENND4B, DENND6A, DEPDC1, DEPDC1-AS1, DEPDC1B, DET1, DGCR8, DGKZ, DHFR, DHRS12,
DHRS13, DHRSX, DHX33, DIAPH1, DIAPH3, DICER1, DIMT1, DIP2A, DIP2B, DKC1, DLG1, DLG5, DLGAP5, DMXL1, DNA2, DNAAF2, DNAAF5, DNAH5, DNAJA3, DNAJB1, DNAJB5, DNAJB9, DNAJC25, DNAJC25-GNG10, DNAJC6,
DNAJC9, DNLZ, DNM2, DNMT1, DOCK10, DOCK11, DOCK2, DOCK5, DOK6, DONSON, DOT1L, DPF1, DPY19L4, DSCC1, DSN1, DTL, DTNB, DTNBP1, DTYMK, DUSP5, DYNC2I2, DYRK2, DZIP1, E2F1, E2F2,
E2F4, E2F7, E2F8, ECT2, EDC4, EEF1AKMT2, EEFSEC, EFCAB14, EFNB2, EGR1, EHD4, EHMT1, EIF2AK1, EIF2B1, EIF2B5, EIF3E, EIF4EBP1, EIF4ENIF1, EIF5A, EIF5A2, ELAVL1, ELOVL2, ELOVL5, EMC9, EME1,
EML1, EML3, EML4, EMX2OS, ENAH, ENTPD6, EPS15, ERC1, ERCC6L, ERFE, ERI1, ERMP1, ERO1A, ERRFI1, ESCO2, ESPL1, ETF1, ETS1, EVC2, EXO1, EXOSC3, EXOSC4, EXOSC6, EXOSC8, EZH2,
EZR, F2RL1, FAAP20, FAAP24, FADD, FAF1, FAM107B, FAM110A, FAM111A, FAM111B, FAM120AOS, FAM168B, FAM171B, FAM89A, FAN1, FANCA, FANCB, FANCD2, FANCG, FANCI, FANCL, FARP2, FASTK, FBF1, FBH1,
FBXL6, FBXO21, FBXO4, FBXO43, FBXO45, FBXO5, FBXW11, FBXW2, FBXW5, FBXW8, FEN1, FENDRR, FGD5-AS1, FHIP2A, FICD, FIGNL1, FIRRM, FJX1, FKBP5, FLNA, FLVCR1, FLVCR2, FN3KRP, FNDC3B, FOXC2,
FOXM1, FOXP4, FRMD3, FRMD8, FRYL, FTO, FZD7, FZD8, FZR1, G2E3, GALNT10, GALNT11, GALNT14, GAPVD1, GAS2L3, GEMIN4, GEN1, GFPT2, GGA3, GGACT, GGCT, GINS1, GINS2, GINS3, GINS4,
GJC1, GLRX5, GLS, GLYATL2, GMCL1, GMDS, GMNN, GMPPB, GNA13, GNAS-AS1, GNPAT, GORASP2, GOT1, GPAA1, GPAT4, GPR137C, GPR161, GPR180, GPRIN1, GPSM2, GPT2, GRIK2, GRK3, GRK6, GRWD1,
GSAP, GSTCD, GTF2A1, GTF2E2, GTF3C4, GTF3C5, GTPBP2, GTSE1, GUCY1A2, GUSB, GXYLT1, H1-0, H1-1, H1-3, H1-5, H2AC11, H2AC13, H2AC21, H2AC25, H2AC6, H2AC7, H2AZ1, H2AZ2, H2BC11, H2BC12,
H2BC12L, H2BC13, H2BC15, H2BC18, H2BC21, H2BC26, H2BC4, H2BC5, H2BP1, H3C12, H3C15, H3C4, H4C11, H4C16, H4C3, H4C8, HABP4, HACD2, HAPSTR1, HASPIN, HAT1, HAUS1, HAUS3, HAUS5, HAUS6,
HAUS8, HDAC3, HDGFL3, HDHD5, HECW1, HELLS, HERC2P9, HES4, HEXIM2, HHEX, HIC1, HIP1, HIVEP3, HJURP, HMGB2, HMMR, HNRNPAB, HNRNPD-DT, HNRNPL, HNRNPM, HNRNPU, HNRNPUL2, HNRNPUL2-BSCL2, HOOK3, HP1BP3,
HROB, HS3ST3A1, HSPA8, HUNK, HUS1, HYAL2, HYCC1, HYOU1, ICMT, IFNAR2, IFNGR2, IGF2BP2, IGFLR1, IL17RA, IL4I1, ILRUN, IMPA2, IMPACT, INCENP, ING1, ING2, ING5, INPP4A, INPP5B, INTS7,
IQCN, IRAK3, IRF2BP1, ISCA2, ISOC1, ITGA6, ITGB3BP, ITGB5, ITPR2, ITPRIP, ITPRIPL1, IVNS1ABP, JADE1, JAK1, JAKMIP2, JOSD1, JPT2, JUNB, KBTBD2, KCNK1, KCNMB4, KCTD13, KCTD15, KCTD17, KCTD5,
KDELR3, KDM3B, KHDC4, KIAA1549L, KIF11, KIF14, KIF15, KIF18A, KIF18B, KIF1B, KIF20A, KIF20B, KIF22, KIF23, KIF24, KIF2C, KIF4A, KIF4B, KIFC1, KIRREL1, KLC2, KLF5, KLHDC3, KLHL26, KLHL42,
KMT2C, KMT5A, KNL1, KNSTRN, KNTC1, KPNA1, KPNA2, KRAS, KRT10, LAMA1, LARGE1, LCORL, LDLRAD3, LHFPL6, LIN54, LIN9, LINC00452, LINC00857, LINC01572, LINC01775, LINC01776, LINC03040, LIPE, LMBR1, LMNB1,
LMNB1-DT, LMNB2, LMO7, LOC100130283, LOC100288637, LOC124904154, LOC728554, LONP1, LONP2, LRCH1, LRCH4, LRFN3, LRP11, LRP6, LRP8, LRR1, LRRC1, LRRC20, LRRC45, LRRC59, LRRC8A, LRRC8C, LRRFIP1, LRWD1, LSM11,
LSM14A, LYST, LZTS1, LZTS3, MAD2L1, MAD2L2, MAFK, MAGI1, MAN1A1, MAN1A2, MANF, MAP2K1, MAP2K7, MAP3K4, MAP4K3, MAP6D1, MAPK1, MAPKAPK5, MARCHF4, MARF1, MARK2, MASTL, MB21D2, MBD1, MBD6,
MBNL3, MBOAT2, MCM10, MCM2, MCM3, MCM4, MCM5, MCM6, MCM7, MCM8, MCM9, MCMBP, MCUR1, MDC1, MDM4, MED15, MED22, MED30, MED4, MEGF6, MEIS3, MELK, MEMO1, METTL21A, MEX3D,
MFSD2A, MGAT1, MGAT5, MICALL1, MICU2, MIIP, MIMS1, MIR106B, MIR301B, MIR3143, MIR3677HG, MIR4479, MIR638, MIR924HG, MIS18A, MIS18BP1, MKI67, MMD, MMS22L, MND1, MOGS, MORN1, MPHOSPH9, MPP4, MPST,
MPV17L2, MPZL1, MRE11, MRPL38, MRPS26, MRPS31, MRPS34, MSANTD2, MSH2, MSH6, MSX1, MTBP, MTCL1, MTCL2, MTERF3, MTFP1, MTFR2, MTHFD2, MTMR12, MTMR3, MVK, MXD3, MYB, MYBL1, MYBL2,
MYLIP, MYO1C, MYO1D, MYO9A, MYO9B, NAB2, NADK, NANS, NAP1L4, NASP, NAV2, NAV3, NCAPD2, NCAPD3, NCAPG, NCAPG2, NCAPH, NCBP3, NCKAP1, NCLN, NCOR1, NDC1, NDC80, NDEL1, NDOR1,
NECTIN1, NECTIN3, NEDD4L, NEIL3, NEK2, NEK4, NEMP1, NETO2, NEURL1B, NFATC2IP, NFKBID, NGLY1, NID2, NIF3L1, NIPA1, NIPA2, NKRF, NKX3-1, NLK, NOC4L, NOM1, NOX4, NPIPB5, NPLOC4, NPTX2,
NR2C2AP, NR4A2, NRGN, NSD3, NSMAF, NSMCE4A, NSUN6, NT5C, NT5C2, NT5DC3, NTN4, NUBP2, NUCKS1, NUDC, NUDCD1, NUDT8, NUF2, NUP107, NUP153, NUP160, NUP205, NUP35, NUP62, NUP85, NUP98,
NUS1, NUSAP1, NXT1, OAS3, OBI1, OIP5, OPCML, ORC1, ORC6, OSBPL10, OTULIN, PABIR2, PACS1, PAFAH1B2, PAG1, PAK4, PALS2, PANK2, PANX1, PAQR3, PAQR4, PARAIL, PARL, PARP1, PARP2,
PARP8, PARPBP, PARVB, PASK, PAXBP1, PAXIP1, PBK, PBRM1, PBX3, PCCA, PCDH7, PCIF1, PCLAF, PCLO, PCM1, PCNT, PCNX1, PCNX2, PCYT2, PDE8A, PDGFRL, PDS5A, PDS5B, PDSS1, PDXK,
PDXP, PEA15, PELP1, PEX13, PFAS, PGAM5, PGAP1, PGBD1, PGD, PGP, PHF14, PHF19, PHF23, PHGDH, PHIP, PHLPP2, PHOSPHO2-KLHL23, PHRF1, PIAS2, PIBF1, PIK3R1, PIK3R4, PIMREG, PIR, PITPNM1,
PITX1, PKD2, PKMYT1, PKN3, PKP4, PLEKHA1, PLEKHJ1, PLEKHM3, PLK1, PLK4, PLS1, PLSCR4, PM20D2, POC1A, POC1B, POC1B-GALNT4, POFUT4, POGK, POLA2, POLD1, POLD3, POLE, POLE2, POLE3, POLG,
POLN, POLQ, POLR2D, POP7, PPAN, PPAN-P2RY11, PPAT, PPP1CA, PPP1R16A, PPP2R3B, PPP2R5D, PPP3CA, PPP3CC, PPP4C, PPP4R2, PPP6R1, PPRC1, PRADC1, PRC1, PRDM4, PRELID1, PRELID2, PRIM1, PRIM2, PRKRA,
PRMT2IP, PRMT3, PROCA1, PRPF4, PRR14L, PRR16, PRRC2A, PRRC2C, PRRX2, PSAT1, PSIP1, PSMC3IP, PSMD12, PSMD2, PSME3, PSMG1, PSMG4, PSRC1, PTOV1-AS1, PTP4A2, PTPDC1, PTPN3, PTPN9, PTPRD, PTPRK,
PTTG1, PUF60, PURA, PWWP2A, PXMP2, PYCR3, QDPR, QSER1, RAB11FIP2, RAB18, RAB40C, RABL2A, RACGAP1, RAD18, RAD51, RAD51AP1, RAD51B, RAD54B, RAD54L, RAD54L2, RAI14, RALGAPA1, RALGAPA2, RANBP1, RANBP17,
RANBP2, RANGAP1, RAPH1, RARRES2, RASA3, RASSF3, RBBP7, RBBP8, RBL1, RBM15, RBM17, RBM42, RBSN, RC3H1, RCC1, RCE1, RCOR1, RCOR3, RDH13, RECQL, RECQL4, REEP4, REST, REV1, REXO1,
REXO5, RFC2, RFC3, RFC4, RFC5, RFWD3, RFX3, RFX7, RGCC, RGPD5, RGPD8, RGS12, RGS7, RHBDD1, RHEB, RHOT2, RIBC2, RIC8B, RIPK1, RLF, RMI2, RMND5B, RN7SL569P, RNASEH2A, RNF111,
RNF126, RNF130, RNF168, RNF38, RNF5, RNU6-2, RNVU1-22, ROCK1, ROCK2, ROR1, RPA1, RPA2, RPIA, RPL22L1, RPL39L, RPP25, RPS24, RPS6KA1, RPS6KA3, RPS6KA5, RPSAP52, RPUSD1, RRAGB, RRM1, RRM2,
RRP15, RRP1B, RRP7A, RRP7BP, RRP9, RTKN2, RTTN, RUBCN, RUNDC1, S1PR3, SACK1D, SAE1, SAMD1, SAP130, SAPCD2, SASS6, SAYSD1, SBF2, SC5D, SCAF4, SCARA3, SCLY, SDF2L1, SEC24D, SEC63,
SELENOS, SENP5, SEPTIN7P2, SERTAD4, SESTD1, SET, SETD1A, SETD2, SETD3, SETD5, SFI1, SFRP1, SFXN2, SGMS2, SGO1, SGO2, SGPP1, SH3PXD2B, SH3RF3, SHCBP1, SHMT1, SHPK, SHROOM3, SIAE, SIAH1,
SIAH2, SIMC1, SIPA1, SIRT1, SIVA1, SKA1, SKA3, SKAP2, SKI, SLAIN2, SLBP, SLC17A9, SLC19A1, SLC25A10, SLC25A37, SLC2A9, SLC35A3, SLC35B2, SLC35F2, SLC35G1, SLC37A3, SLC43A3, SLC61A1, SLC7A5, SLC7A5P1,
SLC9A3-OT1, SLC9D1, SLCO2A1, SLCO4A1, SLF1, SLFN11, SLIT2, SLX9, SMARCA2, SMARCA4, SMARCAD1, SMARCC1, SMARCD1, SMC1A, SMC2, SMC4, SMC5, SMC6, SMCHD1, SMCO4, SMG1P1, SMG1P3, SMG7, SMIM13, SMYD3,
SMYD4, SNAP29, SNCAIP, SNHG10, SNRNP25, SNRNP70, SNRPA1, SNX14, SNX18, SNX29, SNX9, SOCS1, SOS2, SOWAHC, SOX11, SPAG5, SPATA2, SPATS2, SPC24, SPC25, SPDL1, SPECC1L, SPECC1L-ADORA2A, SPINDOC, SPOPL,
SPRING1, SPTAN1, SPTBN1, SQLE, SRBD1, SRF, SRM, SRP68, SRPRB, SRRM2, SRSF2, SRSF4, SRSF9, SSH1, SSNA1, SSRP1, ST3GAL2, ST3GAL5, STAT1, STAT5B, STIL, STIM1, STIM2, STK35, STK39,
STRIP2, STRN, STX2, STXBP4, SUCO, SUDS3, SUPT3H, SURF4, SUSD1, SUV39H1, SUV39H2, SWAP70, SYDE1, SYMPK, SYNCRIP, SYNJ2, SYT1, SYT14, SYTL4, TACC1, TACC3, TAF4, TAF5, TAF5L, TAMM41,
TAOK1, TAOK2, TATDN2, TBC1D10B, TBC1D25, TBC1D31, TBC1D32, TBCCD1, TCEA1, TCEA2, TCERG1, TCF19, TCOF1, TDP1, TDRD7, TEDC1, TEDC2, TELO2, TENM3, TENM4, TENT4A, TENT5B, TEX10, TEX261, TEX30,
TFDP1, TGFBR1, TGM2, THAP10, THAP11, THAP12, THAP4, THOC3, THOP1, TICAM1, TICRR, TIFA, TIMELESS, TIMM50, TINAGL1, TIPE1, TIPIN, TLCD3A, TLN1, TLNRD1, TM4SF1, TMCC1, TMED8, TMEM130, TMEM131L,
TMEM158, TMEM170A, TMEM183A, TMEM201, TMEM203, TMEM214, TMEM250, TMPO, TMPO-AS1, TMSB15A, TMTC2, TMUB1, TNFRSF12A, TNFSF4, TNIP2, TNRC6C, TOE1, TOM1L2, TOMM40, TONSL, TOP2A, TOP3A, TOP6BL, TOPBP1, TOR1A,
TPBG, TPCN1, TPCN2, TPD52, TPGS1, TPGS2, TPR, TPX2, TRAF2, TRAF3, TRAIP, TRHDE, TRIB3, TRIM24, TRIM33, TRIM44, TRIM45, TRIP10, TRIP13, TRIR, TRMT6, TRPC3, TRPC4AP, TRRAP, TSEN15,
TSEN54, TTBK2, TTC19, TTC3, TTC7A, TTF2, TTK, TTLL11, TTLL4, TTLL7, TUBB, TUBB3, TUBB4B, TUBGCP3, TUSC1, TXLNG, TXN, TXNDC11, TYRO3, UBA2, UBASH3B, UBE2C, UBE2E3, UBE2O, UBE2S,
UBE2T, UBIAD1, UBP1, UBQLN1, UBQLN4, UBR1, UBR7, UBTD2, UBXN2A, UBXN2B, UCHL5, UCK1, UGCG, UNG, UPF1, USP1, USP12, USP13, USP24, USP28, USP3, USP31, USP37, USP39, USP48,
UTP4, VANGL1, VASH1, VEZF1, VKORC1L1, VPS13A, VPS33A, VPS53, VRK1, VTI1A, WAPL, WASF1, WBP11, WDHD1, WDR41, WDR5, WDR62, WDR70, WDR76, WDR90, WEE1, WNT5B, WRNIP1, WWOX, XBP1,
XPO1, XPO6, XPOT, XRCC1, XRCC2, XRCC3, XTBD1, XXYLT1, YAP1, YARS1, YEATS2, YRDC, ZBED1, ZBED4, ZBTB2, ZBTB20, ZBTB9, ZC3H12B, ZCCHC3, ZDHHC13, ZDHHC16, ZDHHC18, ZDHHC21, ZDHHC5, ZFAND2A-DT,
ZFAND3, ZFAND6, ZFHX3-AS1, ZFP69B, ZFP91, ZFYVE9, ZGRF1, ZHX3, ZIK1, ZMYND19, ZNF101, ZNF107, ZNF121, ZNF138, ZNF184, ZNF202, ZNF212, ZNF248, ZNF318, ZNF346, ZNF367, ZNF398, ZNF430, ZNF443, ZNF445,
ZNF486, ZNF492, ZNF507, ZNF511, ZNF519, ZNF529, ZNF569, ZNF574, ZNF584, ZNF598, ZNF609, ZNF623, ZNF628, ZNF639, ZNF652, ZNF653, ZNF66, ZNF687, ZNF695, ZNF724, ZNF726, ZNF730, ZNF738, ZNF768, ZNF85,
ZNF850, ZNF93, ZPR1, ZSCAN29, ZSWIM9, ZWILCH, ZWINT, ZXDC, ZYX, ZZZ3
